Gene list: ZSCAN21
Species: Homo sapiens
Database: Harmonizome dataset CM4AI KOLF21J CRISPRi Gene Perturbation Atlas
Description: zinc finger and SCAN domain containing 21.  (NCBI Entrez Gene Database, 7589)
Set type: gene perturbation
Association: gene-gene perturbation associations by differential expression of gene A following perturbation of gene B
Measurement: gene expression by RNA-seq

Increased expression (213):
MYOCOS CFAP99 ATP13A4 CD8B DRD4 TMEM139 MAS1 EDN2 HTR1E HKDC1 S100A1 GPRASP3 GABRD CEBPA CHCT1 UCP1 LTBP2 KCNRG DDX43 TMEM236 ZNF831 OPTC SPEGNB SERPINB11 OXER1
TMEM217 SLC28A3 TMEM72 CLDN14 KHDC1L PODN TAS2R60 PTGFR FAM161B TNIP3 GPR26 C19orf67 ACER1 FGF6 GNRH2 TPPP IL18R1 CLEC14A AVP TAS2R13 CEACAM8 BOLA2 EXOC6 FOXC1 HBD
MAGIX APOBEC3H SGCG UGT2B4 VSIG2 HBA1 PLVAP P2RY6 MON1A C20orf202 RLBP1 GGT5 CLDN2 CLDN5 DSG1 MAG CBLN2 MSX2 DNASE2B FOXI2 ZAN C1QTNF7 TAS1R3 GPR75 TMEM191B
SIRPB1 TBX15 HTR3E WDR87 PILRA CABP4 LTK NPPB DLK2 GPR55 AKR7L NPAP1 SLC5A9 FGF21 LRRD1 MYOT TMEM255A IL9R KRT77 DHH HELT VWA3B TAT ENTPD3 F2RL2
KAZALD1 DNAJC14 CDHR4 ANKRD63 SLC36A3 EFCAB9 H2AP MRLN ITGB3 EZHIP WASL-DT C1orf185 CNGB1 LMX1A HPGDS GPR142 GPR149 LY6G6D MOBP MOS SH2D1B REELD1 NT5C1A CD8B2 SCNN1D
SMIM17 HAMP CTAG2 TMPRSS12 RNF224 SELP PTH1R CLCNKA YPEL4 TGM7 PPP1R3A CEACAM20 YIPF7 IL17B ZNF648 MCHR2 ICAM4 ANKRD30B ABRA CD3E GH2 POTEI DERPC BLID HTD2
MORC1 ZNF366 PCDHGB5 CRACDL LRRC43 OR13A1 KCNK3 NTSR2 FITM1 SUN3 EIF2S3B EPO CROCC2 MOCOS XK GTSF1 ARL6 NUP188 COXFA4 EIF2B1 DOK3 RIOX2 PUM1 ZNF367 POLR2J
SLC6A2 TUBB8 ELL3 STRN LYPD5 PRAP1 DES KHDRBS2 DNMT3A CLN6 TNKS SCHIP1 HYLS1 MLKL IRF6 KBTBD4 ICAM5 RPA1 ADCK2 NTM JAZF1 RNF111 ZNF704 STOML2 USP14
ZBED11 A4GALT PCBD1 PTCH1 RMDN2 PLPP2 GNAL SLC35E4 WIPF3 ENDOG MRPL36 RPL26L1 DLG5

Decreased expression (95):
- ANGPTL4 (angiopoietin like 4)
- SHBG (sex hormone binding globulin)
- ACTR3C (actin related protein 3C)
- DCDC2B (doublecortin domain containing 2B)
- ZNF189 (zinc finger protein 189)
- RNF227 (ring finger protein 227)
- SMKR1 (small lysine rich protein 1)
- STARD5 (StAR related lipid transfer domain containing 5)
- FBXO24 (F-box protein 24)
- PARP15 (poly(ADP-ribose) polymerase family member 15)
- ARGFX (arginine-fifty homeobox)
- SCIN (scinderin)
- ROM1 (retinal outer segment membrane protein 1)
- FKBPL (FKBP prolyl isomerase like)
- RASD1 (ras related dexamethasone induced 1)
- MMP19 (matrix metallopeptidase 19)
- C6orf58 (chromosome 6 open reading frame 58)
- NKX3-1 (NK3 homeobox 1)
- OAS3 (2'-5'-oligoadenylate synthetase 3)
- ALPK2 (alpha kinase 2)
- LRRC63 (leucine rich repeat containing 63)
- KLHDC8B (kelch domain containing 8B)
- GPR83 (G protein-coupled receptor 83)
- CFAP54 (cilia and flagella associated protein 54)
- ZNF804B (zinc finger protein 804B)
- DKK2 (dickkopf Wnt signaling pathway inhibitor 2)
- ROPN1L (rhophilin associated tail protein 1 like)
- KCNS1 (potassium voltage-gated channel modifier subfamily S member 1)
- ITM2A (integral membrane protein 2A)
- GFY (golgi associated olfactory signaling regulator)
- PNMA8B (PNMA family member 8B)
- OR56A4 (olfactory receptor family 56 subfamily A member 4)
- PYGO1 (pygopus family PHD finger 1)
- CCL25 (C-C motif chemokine ligand 25)
- WNT4 (Wnt family member 4)
- CCDC152 (coiled-coil domain containing 152)
- DCAF12L2 (DDB1 and CUL4 associated factor 12 like 2)
- HS3ST1 (heparan sulfate-glucosamine 3-sulfotransferase 1)
- INSL3 (insulin like 3)
- TF (transferrin)
- UAP1L1 (UDP-N-acetylglucosamine pyrophosphorylase 1 like 1)
- MSR1 (macrophage scavenger receptor 1)
- PI4K2A (phosphatidylinositol 4-kinase type 2 alpha)
- LRRC20 (leucine rich repeat containing 20)
- MOB3A (MOB kinase activator 3A)
- DMAC2 (distal membrane arm assembly component 2)
- RCBTB2 (RCC1 and BTB domain containing protein 2)
- RAF1 (Raf-1 proto-oncogene, serine/threonine kinase)
- SULT2B1 (sulfotransferase family 2B member 1)
- TMEM150B (transmembrane protein 150B)
- ASTE1 (asteroid structure-specific endonuclease 1)
- UTS2B (urotensin 2B)
- ADRA1D (adrenoceptor alpha 1D)
- ZNF267 (zinc finger protein 267)
- FAT4 (FAT atypical cadherin 4)
- GIN1 (gypsy retrotransposon integrase 1)
- ZFAND6 (zinc finger AN1-type containing 6)
- MRTFA (myocardin related transcription factor A)
- MARK3 (microtubule affinity regulating kinase 3)
- KDELR2 (KDEL endoplasmic reticulum protein retention receptor 2)
- SNX18 (sorting nexin 18)
- GABRA5 (gamma-aminobutyric acid type A receptor subunit alpha5)
- GMPPA (GDP-mannose pyrophosphorylase A)
- GHR (growth hormone receptor)
- GNB3 (G protein subunit beta 3)
- ABCC2 (ATP binding cassette subfamily C member 2)
- CDH3 (cadherin 3)
- GLDC (glycine decarboxylase)
- RNF207 (ring finger protein 207)
- SP2 (Sp2 transcription factor)
- POLR3G (RNA polymerase III subunit G)
- DDX42 (DEAD-box helicase 42)
- ZNF16 (zinc finger protein 16)
- SLX9 (SLX9 ribosome biogenesis factor)
- SMG7 (SMG7 nonsense mediated mRNA decay factor)
- FOSL1 (FOS like 1, AP-1 transcription factor subunit)
- GDPD1 (glycerophosphodiester phosphodiesterase domain containing 1)
- TSBP1 (testis expressed basic protein 1)
- ZBTB6 (zinc finger and BTB domain containing 6)
- GLIS2 (GLIS family zinc finger 2)
- BLTP3B (bridge-like lipid transfer protein family member 3B)
- SNRNP48 (small nuclear ribonucleoprotein U11/U12 subunit 48)
- RGPD6 (RANBP2 like and GRIP domain containing 6)
- SLC13A3 (solute carrier family 13 member 3)
- OSCAR (osteoclast associated Ig-like receptor)
- CRB2 (crumbs cell polarity complex component 2)
- OLFM2 (olfactomedin 2)
- CES2 (carboxylesterase 2)
- DMTF1 (cyclin D binding myb like transcription factor 1)
- WIZ (WIZ zinc finger)
- EXOSC2 (exosome component 2)
- ARHGEF16 (Rho guanine nucleotide exchange factor 16)
- STAG3 (STAG3 cohesin complex component)
- TRIM9 (tripartite motif containing 9)
- ZDHHC23 (zDHHC palmitoyltransferase 23)
